# Fetus-Derived Igf2 Matches Demand GSE125351 1

Organism: Mus musculus
Source: Enrichr library RNAseq Automatic GEO Signatures Mouse
Set type: genes differentially expressed between conditions of a GEO RNA-seq study

Up-regulated or higher (250):
Brd2, Gm43096, Btbd3, Fosl2, Irgm1, Ifrd1, Lyve1, B2m, Emcn, Pde7b, Itgb4, 2310022B05Rik, Ecm2, Lgals8, Ehd3, H2-Q6, Ntn4, Adgrl4, Iigp1, Isg15, Ifit3b, Slco3a1, Adgrl3, Macf1, Tgm2,
Ier2, Cux1, P2ry2, Des, mt-Co2, Arhgap42, Ifih1, Tmem252, Ccdc85a, Ppp1r8, Gbp11, Vcam1, Pgm5, Fosb, Ly6c1, Emp1, Nfib, Pde12, Mettl21c, Syne2, Adamts1, Rnf213, Plxna2, Ifi213, Lamb2,
Cplx2, Fli1, Igfbp5, Gbp6, Dnm3, Zfp185, Rtp4, Ptprk, Ly6a, RP24-560O24.2, Pvr, Ift57, Anxa1, Dst, Lysmd2, Ifit3, Csrnp2, Nlrc5, Zfas1, Garin4, Spc25, Nxpe2, Syn3, Cpm, Gbp9,
Nsg1, Nebl, Cdkn1a, Egr1, Dip2c, Vmp1, Igf1, Gbp2, Lama2, Ceacam1, Irgm2, Rgs5, Fbln5, Uck2, Tm4sf1, Gpc4, Clca3a1, Cyyr1, H2-T23, Pla1a, Hoxb3, Samd9l, Gbp5, Cd300lg, Ldb2,
Ifitm3, Tpm2, Ackr3, Nostrin, Jam2, Lmna, Npr3, Gm8752, Pde4d, Myh11, Ifit1, Sulf1, Klf4, Mndal, Icam4, Serpina3g, Shroom3, Frat2, Wnt5a, Ebf1, Pcdh19, Col5a1, Tgtp2, Rps3a2, H2-T22,
Palmd, H2-Q4, Map3k20, Slc12a2, Herc6, Znfx1, Kctd12, 4930523C07Rik, Zfp462, Gask1b, Glul, Fblim1, Cebpd, Hip1r, Bbx, Lgals9, Stard13, Aoc3, Ifi208, Gucy1a1, Gda, Ifi203-ps, Psme2b, Rnf152, Ier3,
Arid5a, Eda2r, Iigp1c, Sertad1, Galnt15, Irf7, Apod, H2-K1, Gbp10, Cryab, AI607873, Rps3a3, Tbx5, Myo10, Plac8, Lepr, Ccdc184, Pik3r3, Chst11, Sh3bgrl2, Lmcd1, Sp100, Gbp7, Syne1, Selenop,
Oas2, Ly6e, Rcan1, Sp110, Gvin2, Prkcg, Ncoa6, Rhobtb2, B3gnt3, Slfn5, Angpt2, Dock4, Tmsb4x, Eln, Ddr2, Antxr2, Errfi1, Postn, Insr, Cttnbp2, Thbs1, Tubd1, Igtp, Fut2, Hbegf,
Ifi44, Entpd1, Gvin-ps2, Tnfsf12, Dhfr, 9930111J21Rik2, Unc45b, Dlk1, Crim1, Zbp1, Oas1a, Abcb1a, Ca4, Edn1, Tgtp1, Pcdh18, Parp14, Ptgfrn, Oasl2, Oasl1, Gbp3, Lrrk1, Nus1, Asap1, Dph1,
Serping1, Tlr3, Phf11d, Nav2, Ifi203, Map3k14, Gbp4, Mxra8, H2-M3, S100a11, Tns3, Npnt, Setdb2, Ifi204, Cdh13, Rgcc, Serpine1, Vwa1, Acsm2, Sele, Ifit2, Apol9b, Gvin1, Srgn, Tbc1d8

Down-regulated or lower (250):
1600012H06Rik, 9330151L19Rik, Aard, Abcd4, Acbd3, Ace, Ackr5, Adam12, Add3, Adrb1, Agap1, Ago2, Aldh18a1, Ap4b1, Appbp2, Arid3a, Arid3b, Arl1, Arl5a, Arl6ip1, Asah1, Atp13a3, Atp8b2, Atxn7l3, AW551984,
C5ar2, Calcrl, Calu, Cbfa2t2, Cbx5, Ccdc186, Ccnf, Cd44, Cd81, Cdc16, Cdc23, Cdkn1b, Cdon, Cfap20, Chchd5, Chsy1, Ckap4, Cldn5, Cmtm8, Col15a1, Colgalt1, Copa, Cthrc1, Ctnnbip1, Cul7,
Cyp26b1, Ddit4, Dennd2b, Dhrs3, Dpy19l1, Eef1g, Eef2k, Eif3s6-ps1, Emilin1, Ero1a, Exoc6, Exosc8, Fabp5, Fam114a1, Far1, Fbxw4, Fgd6, Fgfr2, Fkbp9, Flrt3, Fndc3a, Ftl1, Fuca2, Furin, Galnt2,
Gfpt1, Gga2, Gja4, Gja5, Gk5, Gm10406, Gm16867, Gm3355, Gm6644, Gm7162, Gm7206, Gm9761, Gmfg, Gnai1, Golt1b, Gpatch2l, Gpr155, Gprin3, H1f0, Hcfc2, Hdlbp, Heatr5a, Hey2, Hif3a, Hikeshi,
Hopx, Hspa1a, Hspa1b, Htra2, Dap, Idh2, Igf2, Igf2r, Igfbp4, Igsf8, Itm2a, Itpr3, Kbtbd11, Kcnj15, Kdelr2, Klhl13, Krt80, Laptm5, Lsp1, Maged1, Magee2, Map7d3, Mb21d2, Mcmbp, Meox2,
Mfge8, Mgme1, Mgat1, Myh10, Naga, Nhlrc3, Nid2, Nkiras1, Nt5e, Nynrin, P4hb, Papolb, Pccb, Pde10a, Pde9a, Pdia5, Pgrmc2, Pheta2, Pik3cb, Plagl1, Plcl2, Plekha1, Plekhf2, Pltp, Ppid,
Ppp1r9a, Prrc1, Ptov1, Ptp4a3, Ptpru, Pygl, Ramp2, Raph1, Rasd2, Rcn1, Rcn3, Rdx, Rassf4, Ripor2, Rnf125, Rnf144a, Rnf215, Rpl10-ps3, Rps11-ps1, Rps16-ps2, Rps3a1, Rps9, Rpsa-ps10, Rtn4ip1, Ryr2,
Sec22b, Sec23a, Sec23ip, Sec24a, Sec24d, Sec31a, Sec61a1, Selenow, Setbp1, Sh3d19, Slc15a2, Slc16a2, Slc1a2, Slc35c1, Slc36a1, Slc37a1, Slc38a4, Slc52a3, Slc5a3, Smug1, Snx3, Snx8, Stab2, Stt3a, Stx5a,
Sun1, Surf4, Swt1, Tatdn3, Tbcd, Tbl2, Tbxa2r, Tgfbr3, Tial1, Tlr5, Tmc8, Tmed3, Tmem255a, Tmem263, Tmem35b, Tnfrsf1b, Tnpo1, Top3b, Tox2, Tpd52, Tpgs2, Tram1, Trim71, Tspan18, Tubb2b,
Twnk, Ube4b, Ubfd1, Usp28, Uspl1, Vamp5, Vps33b, Vsir, Vxn, Wdr5, Xylt1, Yipf2, Zbtb34, Zcchc3, Zdhhc15, Zfp109, Zfp266, Zfp324, Zfp467, Zfp511, Zfp568, Zfp747, Zfp9, Zfpl1, Zfyve21

Study: GSE125351
